Set: Tumour States Occurring P63 GSE110586 1
Species: Mus musculus
Database: Enrichr library RNAseq Automatic GEO Signatures Mouse
Study: GSE110586
Set type: genes differentially expressed between conditions of a GEO RNA-seq study

Up-regulated or higher (250):
Aacs, Actb, Akr1b8, Ano1, Antxr2, Arhgdib, Ass1, Atp10a, Atp5me, Atp5mf, Atp5pf, Atp5po, Aurkb, Bak1, Bard1, Bub1b, Cadm4, Calm1, Capns1, Cbx5, Ccna2, Ccnd1, Cdc34, Cdca3, Cdk1,
Cdk2ap1, Cenpa, Cenpu, Cep55, Chchd1, Ciao2b, Cib1, Cks1b, Cops6, Cotl1, Cox5a, Cox6a1, Coxfa4, Dbf4, Dhcr24, Dhcr7, Cit, Dnajc2, Dock8, Dut, Dynlt1f, E2f8, Efhd2, Elob, Emp3,
Epcam, Ercc1, Erg28, Erh, Fads2, Fancd2, Fdps, Fkbp4, Foxm1, Fxyd5, Gale, Gars1, Gcnt1, Gjb3, Gm10053, Cycs, Gm7332, Gm9531, Gpr132, Gpx1, Gtf3a, H1f2, H1f3, H1f4, H1f5, H2ac10,
H2ac11, H2ac13, H2ac15, H2ac18, H2ac20, H2ac22, H2ac25, H2ac4, H2ac8, H2ax, H2bc12, H2bc13, H2bc14, H2bc15, H2bc18, H2bc24, H2bc3, H2bc6, H2bc7, H2bc8, H2bc9, H3c1, H3c10, H3c11, H3c13,
H3c15, H3c2, H3c3, H3c4, H3c6, H3c7, H3c8, H4c1, H4c11, H4c12, H4c14, H4c18, H4c2, H4c3, H4c4, H4c6, H4c8, HIST1H2AP, Hmga2, Hmgb1, Hmgb2, Hmgn2, Idi1-ps1, Il23a, Il2rg,
Incenp, Iqgap2, Itpa, Jpt1, Jpt2, Kif15, Kif22, Kif23, Kif2c, Kifc1, Knstrn, Krt18, Krt90, Lamc2, Lasp1, Lgals1, Lig1, Lsm5, Mad2l1, Mboat1, Mcm2, Mcm3, Med21, Med29, Med30,
Melk, Mgst3, Mid1ip1, Mlf2, Mmp9, Morc4, Mrps18c, Mtap, Mvk, Mybl2, Ndufa8, Ndufa9, Ndufc2, Ndufs6, Nme1, Nme2, Nuf2, Nup37, Padi3, Pcyt1b, Pdap1, Pdia6, Pdpn, Pdzd11, Pfdn1,
Pfdn4, Pfn1, Plau, Pold1, Pop4, Ppih, Prc1, Prpf31, Psma1, Psma7, Psmc3, Psmc4, Psmd10, Psmd13, Psme2, Pthlh, Racgap1, Rad51ap1, Ran, Ranbp1, Rangap1, Rbmx2, Rpl27, Rrm1, Rrm2,
Ruvbl1, Ruvbl2, S100a11, Sae1, Scamp4, Sec13, Sec61b, Selenoh, Septin11, Serpinb9, Sf3b6, Ska1, Slirp, Snrpd1, Snrpg, Acat2, Srm, Steap1, Stmn1, Sult2b1, Tacc3, Taldo1, Tbcb, Timcc, Timm50,
Tinagl1, Tm4sf1, Tmem138, Tmsb4x, Tnf, Tomm22, Tpm3, Tpm3-rs7, Traip, Trappc1, Trip13, Tsen34, Ttk, Tuba1a, Ube2c, Uhrf1, Upp1, Uqcr11, Blm, Wdr36, Wnt7b, Ybx3, Ykt6, Znhit1

Down-regulated or lower (250):
GM10800, H2-Q4, Casz1, Kmt2c, Acp3, Il31ra, Cpq, Psmb11, Cachd1, Itgb8, Rnf217, Gab1, Bcl6, Ccl6, Fcgbp, Per2, Caps2, Dipk2a, Map3k12, Ccnl2, Krt15, Tenm2, Cfap251, Slc16a7, Cxcl5,
Itih5, Gm42927, Timp3, Gm28539, Fam13a, Pdzd2, Tcp11l2, Gm42669, Lifr, Sytl2, Fgfr1, GM21962, Gm973, Hap1, Il6ra, GM10718, Saa3, Steap4, Gm5389, Ghr, Necab1, Rassf9, Abcc9, Vps13c, Strip2,
Thrb, Cebpd, C1qtnf5, Vmn1r58, Smoc2, Cxcl14, Klf9, Plin4, Arid5b, Cd109, Prickle2, Vmn1r-ps128, Cyp27a1, Usp53, C4b, Dchs2, Slc7a2, Ralgds, Ifitm1, Pard3b, Hdac5, Dhdh, Klhl15, Grk4, Letm2,
Fgf1, 9930111J21Rik2, Gm37102, Cttnbp2, Gm42857, Olfml2a, Kalrn, Milr1, Cpa6, Ehd3, Trp53inp1, Shisa2, Adamts9, Vsir, Gcnt2, Slc43a1, Slc39a8, Brwd1, Oplah, Rarres2, Zeb2, Dct, Dlx3, Hivep3, Nr3c1,
Ccdc152, Tet2, Gabre, Mgat4a, Cntn1, Frem2, Ttll9, Ptch2, Bach1, GM21897, Gm44578, Zbtb20, Aldh2, Inpp4a, Scn5a, Ntng1, Prune2, Hmgcs2, Zfp488, Ccpg1, Trim72, Auts2, Gm20696, Atosa, Trim63,
Npnt, Fam229b, Sema5a, Cables1, GM21750, Nrbp2, Txnip, Nos1ap, A3galt2, Sbno2, Ackr4, Usp2, Ptpn14, Serpina3n, Tlcd4, Gsg1l, Kcnh1, Crim1, Shank1, Klf11, Sall1, Hmcn1, Sik2, Traf5, Acss3,
Gm17131, Ism1, Marchf7, Elmo1, Cecr2, Gpnmb, Gm45038, Col4a6, Dnajb9, Gm42718, Ifi205, Zfp949, Hoxc13, Pik3cg, Zbtb16, Tll1, Unc79, Plscr4, Ncoa1, Or2y7, Sncaip, Tanc2, Gpr15lg, Slit1, Lamb2,
GM10719, Arl5b, Hectd2, F830016B08Rik, Bltp1, Fry, Fgd5, Anp32a, Tgfbr3, Spock1, Sned1, Slc38a5, Fras1, Gm43498, Arhgap24, H2-Q7, Gm17132, Insrr, Itga4, Tmem72, Fbxl20, Apoe, Rps23-ps1, Selenop, Sox5,
Cxcl12, Gm43960, Dmd, H2-Q6, Ntng2, Mrc1, Magi3, Mylip, Adipoq, Lhx2, Amz1, Dnah17, Insr, Phxr4, Gm37515, Fancc, Slc12a5, Whrn, Id3, Pnpla7, Sardh, Shld1, B3gat2, Zfr2, Sfrp1,
GM10801, Kcnq5, Ctdsp2, Spock2, Fgf2, Ace, Tle4, Srgap1, Fgd4, Osmr, Zfp30, Syngap1, Chd7, Pde6h, Gm44715, Sash1, Rhbdl3, Gm42785, Lgr5, Gk5, Tmem132d, Rora, Hpcal4, Gabbr1, Cracdl
